Organism: Homo sapiens
Source: Harmonizome dataset LINCS L1000 CMAP Signatures of Differentially Expressed Genes for Small Molecules
Set type: small molecule perturbation
Association: gene-small molecule associations by differential expression of gene following small molecule perturbation
Measurement: gene expression by L1000 assay

Increased expression (125):
CPB1, IL6ST, AQP9, F3, ZBTB16, UBE2E3, ITK, ZFP36, AGR2, PHLDA1, S100P, SRPX, NPC1, LCN2, SPHK1, EFNB2, S100A2, HS3ST2, CXCL5, PLA2G2A, FOXG1, MAP1LC3B, MAFF, CAP1, FOSL1,
CHIC2, BCL2A1, PPBP, PTX3, CXCL2, OAT, BMP2, SOAT1, BNIP3L, G0S2, IL6, NOTCH2, ITPR3, SOX9, RRS1, LAMC2, IRS2, SHTN1, MMP1, TNIP1, EPHB2, NEDD4L, CXCL8, KRT6B, LSR,
GLRX, CSF2, JUND, IL13RA2, TRIO, SERPINE1, ACP5, BRD4, TM4SF1, CXCL3, C3orf52, AMDHD2, IER3, CXCL1, JUNB, LAMB3, TNFAIP3, CYP1B1, AREG, KLK10, IL7R, BIRC3, ISG20, PPIF, TP53BP2,
EGFR, SMURF2, GOLT1B, 1060P11.3, KLF6, LTB, NFKBIA, SDCBP, CRK, CCL20, ICAM1, SOD2, MCOLN1, LIF, INHBA, RARRES1, AKAP12, KLHL21, TICAM1, C5AR1, BTG3, GEM, ADH1B, MMP19, DUSP1,
CXCL6, PDK4, GLS, RBP4, ANXA5, JUN, TOMM34, EDN1, MT1M, MSLN, RAD23B, SYBU, SERTAD2, RAB7A, TRAF1, ARL4C, CD55, MCL1, RBM3, HMGA1, NRIP1, SLC39A14, ETS1, PLAU, GPRC5A

Decreased expression (108):
- ABCG2 (ATP binding cassette subfamily G member 2 (JR blood group))
- ADH5 (alcohol dehydrogenase 5 (class III), chi polypeptide)
- ADIRF (adipogenesis regulatory factor)
- AKR1B10 (aldo-keto reductase family 1 member B10)
- ANXA4 (annexin A4)
- APOL1 (apolipoprotein L1)
- AQP3 (aquaporin 3 (Gill blood group))
- ARG2 (arginase 2)
- B3GNT1
- BAMBI (BMP and activin membrane bound inhibitor)
- BDH2 (3-hydroxybutyrate dehydrogenase 2)
- BEX1 (brain expressed X-linked 1)
- BIRC5 (baculoviral IAP repeat containing 5)
- BLNK (B cell linker)
- BSCL2 (BSCL2 lipid droplet biogenesis associated, seipin)
- BTN3A3 (butyrophilin subfamily 3 member A3)
- CA12 (carbonic anhydrase 12)
- CBR4 (carbonyl reductase 4)
- CD24 (CD24 molecule)
- CDC25B (cell division cycle 25B)
- CDH1 (cadherin 1)
- CLCA2 (chloride channel accessory 2)
- CLEC2B (C-type lectin domain family 2 member B)
- COL1A2 (collagen type I alpha 2 chain)
- COL3A1 (collagen type III alpha 1 chain)
- CSRP1 (cysteine and glycine rich protein 1)
- CSRP2 (cysteine and glycine rich protein 2)
- CTSH (cathepsin H)
- CX3CR1 (C-X3-C motif chemokine receptor 1)
- CXCL14 (C-X-C motif chemokine ligand 14)
- CXCL9 (C-X-C motif chemokine ligand 9)
- CYP4B1 (cytochrome P450 family 4 subfamily B member 1)
- DAPK1 (death associated protein kinase 1)
- DEFB1 (defensin beta 1)
- DHRS3 (dehydrogenase/reductase 3)
- DMD (dystrophin)
- ERLIN2 (ER lipid raft associated 2)
- FBLN1 (fibulin 1)
- FCGR1BP (Fc gamma receptor Ib, pseudogene)
- GJA1 (gap junction protein alpha 1)
- GPI (glucose-6-phosphate isomerase)
- GSTM3 (glutathione S-transferase mu 3)
- HES1 (hes family bHLH transcription factor 1)
- HLTF (helicase like transcription factor)
- HOXA10 (homeobox A10)
- HOXB7 (homeobox B7)
- HSPB8 (heat shock protein family B (small) member 8)
- ICMT (isoprenylcysteine carboxyl methyltransferase)
- IDH2 (isocitrate dehydrogenase (NADP(+)) 2)
- IGKC (immunoglobulin kappa constant)
- IVNS1ABP (influenza virus NS1A binding protein)
- KIF20A (kinesin family member 20A)
- KIZ (kizuna centrosomal protein)
- KRT13 (keratin 13)
- LAMA4 (laminin subunit alpha 4)
- LAPTM4B (lysosomal protein transmembrane 4 beta)
- LGALS3BP (galectin 3 binding protein)
- LPAR6 (lysophosphatidic acid receptor 6)
- MEIS1 (Meis homeobox 1)
- MEIS2 (Meis homeobox 2)
- MLEC (malectin)
- MPPED2 (metallophosphoesterase domain containing 2)
- MSRB2 (methionine sulfoxide reductase B2)
- MYLIP (myosin regulatory light chain interacting protein)
- NANOG (Nanog homeobox)
- NKG7 (natural killer cell granule protein 7)
- NUPR1 (nuclear protein 1, transcriptional regulator)
- OLFML2A (olfactomedin like 2A)
- OLFML3 (olfactomedin like 3)
- PBX1 (PBX homeobox 1)
- PCYOX1 (prenylcysteine oxidase 1)
- PEBP1 (phosphatidylethanolamine binding protein 1)
- PIK3C2B (phosphatidylinositol-4-phosphate 3-kinase catalytic subunit type 2 beta)
- PIN1 (peptidylprolyl cis/trans isomerase, NIMA-interacting 1)
- PIR (pirin)
- PLAAT4 (phospholipase A and acyltransferase 4)
- PLAC8 (placenta associated 8)
- PLPP1 (phospholipid phosphatase 1)
- PNISR (PNN interacting serine and arginine rich protein)
- POLR2I (RNA polymerase II subunit I)
- PPP1R3C (protein phosphatase 1 regulatory subunit 3C)
- PRAME (PRAME nuclear receptor transcriptional regulator)
- PRDX2 (peroxiredoxin 2)
- PVALB (parvalbumin)
- PYCARD (PYD and CARD domain containing)
- RAD9A (RAD9 checkpoint clamp component A)
- RCAN2 (regulator of calcineurin 2)
- REEP1 (receptor accessory protein 1)
- RGS5 (regulator of G protein signaling 5)
- RNASET2 (ribonuclease T2)
- RRM2 (ribonucleotide reductase regulatory subunit M2)
- S100A8 (S100 calcium binding protein A8)
- SELENOW (selenoprotein W)
- SERPINB13 (serpin family B member 13)
- SNRNP25 (small nuclear ribonucleoprotein U11/U12 subunit 25)
- SOX4 (SRY-box transcription factor 4)
- SYNM (synemin)
- TARP (TCR gamma alternate reading frame protein)
- TIA1 (TIA1 cytotoxic granule associated RNA binding protein)
- TMEM47 (transmembrane protein 47)
- TNFSF10 (TNF superfamily member 10)
- TOP2A (DNA topoisomerase II alpha)
- TPD52L1 (TPD52 like 1)
- TRIL (TLR4 interactor with leucine rich repeats)
- TRIM22 (tripartite motif containing 22)
- VAMP1 (vesicle associated membrane protein 1)
- VAV3 (vav guanine nucleotide exchange factor 3)
- VSNL1 (visinin like 1)

Gene list: BRD-A15079084_phorbol-12-myristate-13-acetate (PMA)_SNGM_6.0_h_10.0_um
